Gene list: Expression In Cortex Of 7 Mon BACHD-deltaN17 HD Mice GSE64386
Species: Homo sapiens
Database: Enrichr library HDSigDB Human 2021
Study: GSE64386
Set type: gene signatures collected for Huntington's disease research
Resource: https://www.hdinhd.org/

Genes (283):
ABCA7, ACOT7, ACTA1, ACVR1C, ACY3, ADAM23, ADORA1, AFF1, AIDA, AIFM3, ALOX12B, ANLN, AP1S1, ARHGEF25, ARL2BP, ARPP21, ASIC1, ATP1A2, ATP2B2, BAALC, BAHCC1, BARX1, BBLN, BDNF, BEX1,
BEX2, BEX4, BRF2, BRINP1, CA11, CADM3, CAMK2A, CAMKK2, CARTPT, CAVIN3, CBR3, CBX8, CCKBR, CCNG1, CCT3, CD82, CDC37L1, CDH12, CDHR1, CDK5RAP3, CENPA, CHRM3, CIB2, CLEC11A, CLK3,
COPG1, CORO1A, CPLX2, CPNE4, CPNE6, CRHBP, CSNK1G2, CXCL14, CYP4F11, CYP4F12, CYP4F2, CYP4F3, DBP, DCLK1, DDIT4L, DENND2B, DGKZ, DMKN, DOK3, DRD4, DYNLRB2, DYRK1B, EBNA1BP2, ECEL1, ECHDC2,
EIF4E3, EN2, ENPP6, ENTPD2, EPOP, EPOR, ERF, EVA1A, EVC2, F2R, FAF1, FAIM2, FAM50A, FBL, FJX1, FKBP14, FLOT1, FMO1, FST, FXYD5, GABRD, GANC, GBX2, GDPD5, GGACT,
GLT8D2, GNAS, GNB1L, GNG4, GPCPD1, GPR153, GPR83, GSPT2, GUCY1A1, HAP1, HAPLN4, HEXIM1, HHATL, HKDC1, HOXB5, HOXC6, HSD11B1, HSP90AB1, HSP90AB3P, HSPB3, IER5L, IL11RA, INF2, INHBA, INKA2,
ITGB4, JMJD6, KCNH1, KCNH5, KCNIP3, KCNJ9, KCNK13, KCNQ5, KIZ, LCAT, LDHD, LGI4, LINGO1, LINGO2, LYNX1, LYNX1-SLURP2, MAPK12, MAPK4, MAPK6, MAST1, MEIS1, MFGE8, MICOS10-NBL1, MNS1, MSLNL,
MSMO1, MSRB2, MTPN, MXRA7, MYLK3, NBL1, NCDN, NET1, NEU2, NGEF, NOD1, NOS1AP, NPTX2, NPTXR, NPY, NPY5R, NQO2, NR1D1, NREP, NRGN, NRN1, NUPR1, OLFM1, ONECUT2, OTOF,
OTOP2, OVGP1, PACSIN1, PAK5, PAQR7, PDCD2, PDP1, PDYN, PITPNA, PITPNM2, PLEKHA2, PLEKHA4, PLXDC1, PMM2, PNMA3, POP5, POU4F1, PPME1, PPP1R1A, PPP1R1B, PPP1R3C, PPP1R9A, PRADC1, PRMT2, PRPS1,
PRRT3, PSIP1, PSME1, PTPRO, PTPRVP, RASGRF1, RASL10A, RASL11B, RBM28, RELN, REM2, RGS4, RGS7, RHOBTB2, RIT2, RNPEP, RPRM, SAMD14, SARS1, SCN4B, SCUBE1, SDF4, SEMA4A, SEMA7A, SERTM1,
SIPA1L1, SKAP2, SLC1A2, SLC23A3, SLC25A38, SMAD3, SMOC1, SORBS2, SORCS3, SOSTDC1, SPSB1, SPTB, SRPK1, SRSF12, STAC2, STARD4, STARD8, STRIP2, SUMF2, SYNGR3, SYTL1, TAL1, TBC1D2, TCAP, TENM4,
TFRC, TLCD1, TMEM121B, TMEM132C, TMEM132D, TMEM25, TMEM43, TMTC4, TNFRSF4, TNNC1, TPM3, TRMT2B, TSNAX, TTYH1, TUBB2A, TUBB2B, TWIST1, TXNRD2, TYRO3, VAMP1, VSNL1, VWC2L, WDR6, WFS1, WT1,
WTIP, XPA, ZBTB18, ZC3H10, ZFHX3, ZFPM1, ZMYND8, ZNF764
